Organism: Homo sapiens
Source: Enrichr library LINCS L1000 Chem Pert Consensus Sigs
Set type: genes differentially expressed after treatment with a drug or compound
Resource: https://maayanlab.cloud/sigcom-lincs/#/Download

Up-regulated or higher (247):
ABCC3, ACOT9, ACTA1, ACTG2, ADARB1, ADD3, ADGRG2, ADIRF, AEBP1, AFP, AKAP12, ALB, APOB, APOL2, AQP3, AREG, ASPH, ASS1, ATMIN, ATP1A2, BCHE, BEX3, BIK, BTG2, BTG3,
C1R, C1RL, C1S, C3, CAPN1, CAV1, CAV2, CBX6, CCDC69, CCL2, CCL20, CCL4, CCN5, CD3D, CD81, CD9, CDC20, CDC42SE1, CDH1, CERK, CFD, CHMP4A, CHN1, CHRDL1, CIB1,
CLTB, CNDP2, COL6A1, COL6A2, COPZ2, CP, CPE, CRABP2, CRYAB, CSRP2, CTNNB1, CXADR, CXCL1, CXCL3, CXCL5, CXCL8, CYB5R3, CYCS, DBN1, DES, DHRS2, DLD, DNAJB1, ENO2, ETFB,
F13A1, F3, FABP4, FABP5, FABP7, FAM110B, FBXO11, FCGBP, FGFBP1, FKBP9, FNBP1, FOXG1, FST, G0S2, GABRE, GAS1, GBP2, GMPR, GNA11, GOLGA8A, GPD1L, GPM6B, GPX3, GSPT2, GSR,
GTSE1, GYS1, HELLS, HMGCS1, HNRNPH1, HOXC4, HOXC6, HSPA8, IDH1, IFITM3, IFRD2, IGFBP2, IGFBP3, IL1RAP, ITGAV, ITM2A, JAG1, KIAA0232, KLK10, KLK11, KRT13, KRT14, LPL, LYPD1, MAF,
MAGEA3, MAGEA6, MAN1C1, MAOB, MAVS, MDK, MFAP4, MID1, MMD, MMP1, MMP3, MOK, MSMO1, MXI1, MXRA5, MXRA7, NCAM1, NF2, NMU, NOTCH1, NPTX2, NR2F1, NUP50, NUP62, ODC1,
P3H2, PAK2, PDE9A, PDLIM4, PFKFB3, PFKP, PHKG2, PHLDA1, PI3, PKM, PKP1, PLLP, PLTP, PMP22, PPL, PPP1R1A, PPP1R3C, PRAME, PRELP, PRKCA, PTGS2, PTPRCAP, PVALB, RAB13, RAB29,
RAB6A, RARRES2, RBP1, REG1A, REG1B, RGL1, RIPK4, ROBO1, RPS6KA1, RRS1, S100A8, SDCBP, SELENOP, SEMA3A, SEMA3C, SERPINB5, SERPING1, SFRP1, SGCE, SH3TC1, SLC12A2, SLC27A3, SLC2A6, SLC7A1, SLN,
SLPI, SMCO4, SOBP, SOD2, SORBS1, SOX9, SPRR3, STAB1, STC1, STK39, STON1, STUB1, SYNM, SYNPO, TBC1D16, TCF20, TES, TF, THAP11, THBS4, TIMP4, TLN1, TM7SF2, TMEM97, TMT1A,
TMX4, TOB2, TRIB2, TRIM14, TRIM29, TSPAN4, TSPAN8, TSPO, TST, TUBB2B, TUBB4B, TWIST1, UAP1, UBE2E3, UBR7, VPS4B, VSIG4, WT1, ZBED2, ZBTB16, ZDHHC6, ZNF532

Down-regulated or lower (240):
NR1H2, GUCY1B1, SEC13, TXNDC9, UXT, SCGB2A2, OSER1, RAB32, ELF5, NEFH, EVI2A, PSEN1, NKX2-1, PLIN2, ZNF274, PCLO, MAN2A1, SCGB1D2, RAB3B, EMC3, CPB1, OAS1, IFIT1, EDEM1, CD86,
KRT7, SCGB1A1, GADD45B, CENPU, IFI27, GAB2, AIMP1, BHLHE41, PDZK1, CEACAM5, SLC15A2, CCNL1, COMMD9, TIMM9, PLPP2, POSTN, ABCA8, PLPP3, ITGA4, DTX4, ACOT13, HTATIP2, EIF2S2, AGTR1, DDX60,
NDNF, CIT, RSAD2, ALCAM, SRC, IGF2BP3, SPINK2, CDS1, SLC44A4, EPCAM, CNTNAP2, CPS1, KLF4, OAS2, PLEKHF2, RUFY3, TMEM14A, HERPUD1, SPOCK1, GATA3, FXYD5, SFTPC, TGM2, THBD, TACSTD2,
HSD17B6, NID2, MAP7, SFTPB, RGS4, PTPRD, HMGCS2, ELP1, SNRPD2, SLC17A3, CDC42EP3, RMND1, EAF2, SELL, PPFIBP2, ETS2, OAT, APLP2, GRB14, BEX1, TOX3, STX3, CD48, DIO2, RHOB,
PLSCR3, TNFSF10, HMOX1, CD55, WASHC4, TXN, ISG15, ATP10D, ACTB, CRHBP, FOXE1, ANO1, ENG, LRRC31, ICAM2, USP18, LST1, ATP6V1D, LIPG, CLEC2B, IFI44, RCAN2, COX7A2L, ERG, UGT2B28,
SORBS2, TLR4, AZGP1, PTP4A1, KDM5D, LYRM4, TRIM44, RPL26, AMACR, LGALS2, PLXNC1, PLAT, SCGB2A1, TFEC, NUPR1, SPAG16, AIF1, ACP5, AGR2, SYNJ2, GREM2, COG7, FGFR3, GSTP1, BAD,
LAMP5, DDIT3, MFAP2, UGT2B15, QPCT, ZBTB43, SLC17A1, CCNB1IP1, PAWR, PLXNA2, CLIC4, CAPG, CNPY3, PPIC, LGALS1, IFI44L, ACSM3, EXPH5, HMGB3, HPN, DYSF, KCNN4, RCAN1, EFHD1, RSL24D1,
LY86, GALNT6, ADPRM, SLC27A2, ETNPPL, TJP2, NPC2, LRP2, MRPS33, GSTO1, FCN1, ANKRD28, ADGRF5, AKR1C3, LTF, TFF3, COPS2, FRG1, STX1A, FAP, RPL36, SLC34A2, S100P, ZNF277, LDOC1,
CLIC3, CDCA4, EIF5, CEACAM6, FXYD3, VLDLR, PLCB4, MARCKS, MFSD6, GRIA2, CYP27A1, NEU1, JMJD1C, GPR37, KCNJ15, PTPRN2, TLK2, MX1, CCR7, AKR1C1, CNIH1, THBS1, TPD52L1, EIF2D, GALNT7,
SFTPA2, TPBG, ACE2, PAK1, DDX5, FZD6, BCAS1, MPZL2, IFRD1, ATP8A1, LSR, HLA-DOB, NEK7, NFATC3, PNKP

Gene set: J-104129
